Gene list: LIVF001-005
Species: Homo sapiens
Database: Enrichr library LINCS L1000 Chem Pert Consensus Sigs
Set type: genes differentially expressed after treatment with a drug or compound
Resource: https://maayanlab.cloud/sigcom-lincs/#/Download

Up-regulated or higher (246):
TERT, CFI, FKBP1B, ADAMTS1, LAPTM4B, DACT1, RGL1, GALNT6, ATXN1, FZD6, TAX1BP3, TECR, RNASE1, CKS2, TGFB2, SEMA3A, TNNT1, FAM111A, TSPAN4, FUT8, MICAL2, CKS1B, FUBP1, SERPINE2, SELENBP1,
GPNMB, DLC1, SLC7A8, FAM168B, CTSC, CD34, LPAR1, TM4SF1, CNOT4, PRRX1, ESYT1, ATP2A3, GALNT3, PCOLCE, LPCAT4, GUCA2A, CDH2, BARD1, CDC20, CD74, PLXNC1, CADM1, RNF167, SMYD3, SEC61G,
NOTCH3, IARS2, PTCH1, ESR1, PNN, UGT2B28, MYL6B, RAPGEF5, BUB1, RACGAP1, SNX1, GPX7, ZNF266, FAM171A1, SPRY1, ITGA6, FN1, MAGEA3, SST, PUDP, CAND2, HS3ST1, LDLRAD4, CAPN3, PLXNA1,
FRZB, MMP9, NDC80, MXRA5, SDC2, WSB1, DLGAP5, DHRS1, ZNF419, SLC5A6, RAD23B, ZNF586, PLEKHJ1, IGFBP2, SELENOP, SDC1, OSGEP, POLE2, TRIB2, GAS6, PRG2, ADAM10, RBP1, BDH2, CNIH3,
KHDRBS3, PRKCB, ADD3, TPST2, PDLIM4, RAB38, FGL2, ETV1, ASRGL1, NCK1, PDIA4, NCAM1, TAF15, CTSZ, RAB15, KCNS3, LEF1, STARD13, SPP1, TGFBI, CD209, PRKCQ, PTPRD, SLC20A1, FAHD2A,
HSPA2, TOX, CXCL14, MAGED2, NCOA1, ADCY7, GPD1L, PFKFB3, SFRP1, CH25H, RCBTB2, MAP2K6, PDIA5, PSMB10, NUDT9, LYZ, CD320, ENC1, TFPT, MMP14, EFNB2, TSPAN7, VOPP1, MYO1B, CKLF,
RASA1, SGCB, LSM5, MBNL2, PLAT, FBN2, TLE4, NAB1, ACSL3, ALDH1A1, MAPK13, F13A1, HAT1, TMEM106C, FHOD1, MFHAS1, ACP5, LPAR6, EPHX1, TCAF1, CARMIL1, GOLM1, PROM1, DOK5, PLAU,
NDRG1, CTDSPL, NTS, GUCY1B1, ABCC5, UGT8, LAMC1, GAS7, NFATC3, SLC16A1, NCALD, CLC, METTL17, TLE1, NAT1, HOXC10, CHODL, AHNAK, FKBP10, MOK, IFITM1, OPA1, PARP2, TXNIP, CHI3L1,
ATP8A1, NNT, MAGEA6, GALNT2, FKBP9, IL6ST, CNN3, TNFRSF21, MAGEA12, SPRY2, HOXC6, ARHGEF3, CHN2, RAB20, CISH, RRP12, KRT19, CDC42, YAP1, GALNT12, FUCA1, GSTM3, FMOD, FXR1, BUD23,
EXPH5, ENO3, HLA-DRB1, MDFIC, SMYD2, HACD3, SCARB2, GNA15, ZNF134, MAGEA1, AGPS, NRP1, TNFAIP3, PDGFD, SOD3, CLEC3B, HNRNPA0, EPHX2, ICAM3, VTCN1, DENND1B

Down-regulated or lower (247):
ABCG1, ACSL1, ADH1B, ADIRF, ADRB2, AKIRIN1, ALDH2, ALOX5, ANKRD11, ANXA10, ANXA4, ARG1, ASPN, ATG3, ATP1A2, ATP6V0B, ATP8B4, BACH2, BASP1, BET1, BEX1, BIRC3, BLVRB, BPHL, C5,
C7, CALCOCO2, CAPZA2, CAV2, CBS, CCDC85B, CD52, CD69, CDC25B, CDK2AP1, CEACAM5, CEACAM6, CENPB, CFB, CFD, CHAC1, CHPT1, CLU, CNDP2, CNOT8, COG5, COL5A1, COL9A2, COPE, CP,
CRK, CRYBG1, CUX2, CXCL11, CYB5A, DDRGK1, DENND5A, DHRS2, DHRS3, DKK3, DLD, DNAJA3, DNAJC12, DSC1, DSG1, DSP, DYNLT1, EAF2, EIF3M, ELOVL5, EPHA2, F5, FASN, FBP1, FCER1A,
FERMT1, FGA, FGB, FGFR3, FGG, FKBP1A, FLG, FLT3, FMO2, FZD5, GC, GEM, GLTP, GNB2, GNG11, HAL, HEBP1, HHEX, HIPK1, HMGA1, HOPX, HP, HPGD, HPRT1, HS1BP3,
HSD17B6, HSPA1A, HSPB8, HTR2B, IDH3B, IDO1, IER2, IFI44L, IFIT1, IL18, IRF7, IRS1, IRS2, ISCU, ISG20, ISOC1, JUNB, KCNJ16, KDR, KIF3B, KRT14, KYNU, L1CAM, LAMA4, LCE2B,
LEPR, LMO3, LYPD3, MET, METAP2, MMP7, MMRN1, MNDA, MS4A1, MSLN, MSMB, MYH10, MYOF, NAP1L2, NAV2, NEBL, NOP56, NQO2, NR2F1, NR2F6, NSFL1C, NUAK1, OAS1, OAS2, OAS3,
ORC1, OSBPL8, OXA1L, P4HB, PAMR1, PANK2, PCLAF, PCNA, PDE4B, PDZK1, PGLS, PIEZO1, PLN, PLPP2, PODXL, PSMA5, PTK6, RAI14, RAPGEF2, RBM3, RET, RFTN1, RGCC, RGS5, RHOB,
RIOK3, RMND1, RNFT2, RNH1, RPS6KA2, RSAD2, RSL1D1, S100A7, S100P, SCD, SCPEP1, SEC23B, SERPINA3, SERPINA5, SERPINB2, SERPINB5, SH2B2, SH2B3, SLC15A2, SLC1A1, SLC27A2, SLC30A1, SLC35A3, SLC38A1, SLC38A2,
SLPI, SLURP1, SNRPB, SOD2, SORD, SOX11, SPARC, SPART, SPEN, SPINK1, SSR4, STN1, SWAP70, TAGLN2, TCEAL2, TCTN1, TDO2, TERF2, TF, TFF1, TFR2, THAP11, THBS2, TIMP1, TIMP4,
TKT, TM4SF4, TMEM158, TMEM165, TMEM230, TNFAIP2, TOX3, TPM2, TRIM29, TTC39A, TUBB2A, TUBD1, TYRP1, UBE2G2, USP18, VGLL3, WASF3, WASHC4, YRDC, ZNF185, ZNF277, ZYX
